Organism: Homo sapiens
Source: Enrichr library RNAseq Automatic GEO Signatures Human
Set type: genes differentially expressed between conditions of a GEO RNA-seq study

Up-regulated or higher (250):
ARIH1, MFSD11, SORBS2, RP13-93L13.2, ANKRD52, POLR2J3, ZNF773, CIRBP, H2BC6, RFTN2, ZBTB18, TRIM36, SPDYE16, ZNF491, KLHDC1, AP1G2, NOTCH3, CTD-2104P17.1, ACP6, CRK, BTG2, FNDC3A, ZNF862, CCDC87, CA14,
NR6A1, POLR1D, TSC22D2, RNF141, RAP2C, RAG2, ZNF641, PKMP3, H3C6, HGSNAT, ANKRD42, DCUN1D3, RP13-93L13.1, YES1, HIPK1, SFT2D3, SELENON, RGS17, CPEB2, THAP2, ZNF814, TMED4, GGACT, H2BC21, PCSK5,
TNRC6C, NUP210, SLCO3A1, INMT, PRSS2, WDR74, SMIM3, PGBD4P1, DPH3, KCTD13, INPP4A, TAB2, H3C10, PTEN, ZNF552, CTC-471F3.5, H3C8, PRCP, RWDD2B, ZNF154, ZNF583, TTLL3, MTATP6P1, CEP85L, BCAP29,
SCRN3, RUFY2, ZNF780B, TREML2, PKDREJ, ZNF561, LMLN, ASAH1, SLC48A1, TTN, FRS2, VANGL1, ZDHHC21, LGALS8, PLAGL2, YAE1, BTBD3, PIK3C2B, ACVR2A, TMEM107, MPRIP, SLC23A1, VAMP3, H2AC11, ZNF774,
ZNF75A, H3C14, ERP27, C7orf25, OAZ3, FAM168A, DBNL, CHURC1, CLIP4, CFAP70, PPP1R10, APOLD1, MAP1A, UBE3B, TSPAN31, TTC3P1, SPA17, H1-0, GNPTAB, BPNT2, COL15A1, RP11-586D19.1, PCYOX1L, RP1-34B20.21, TESMIN,
STAT1, SENP5, CLIP3, CFAP68, ARMC5, SLFN5, TMCC1, CHRNA3, ABHD14B, CBX5, ZNF772, GOLGA1, CTSA, TSGA10, MT-ND3, DHRS2, ENTPD4, MT-ND4, MTND1P23, AC026348.1, MTRNR2L12, RIMOC1, ERP44, DYNLRB1, C5,
MTRNR2L1, MT-ATP6, KRCC1, RBFOX2, MT-CYB, TRAT1, TRBV12-3, TMEM106B, FYCO1, GDF11, MT-ATP8, LCT, MTND2P28, TMEM198B, SPDYE2, SEMA4D, MT-ND2, APPL2, H4C15, TULP4, RNF4, ANTXR1, MSH4, CACNA2D4, AVL9,
RHOF, SLC46A3, MT-ND1, NDUFB5, WASF1, MT-CO2, MT-ND5, NQO2, MASP2, CYP2U1, ZNF514, TMEM63A, SNX19, BMPR2, MTRNR2L8, USP6, CDR1, ARRDC4, TEAD1, ID2, UQCRB, DST, ITGA6, SAMD15, NPIPB9,
TCHH, TRBC1, DPYSL3, STAT4, ERC1, NPIPB11, AC013264.1, MT-ND4L, ZBTB4, TTC13, REPIN1, ANKEF1, ZNF555, DAG1, TRIOBP, FBXL12, H3C15, TSPOAP1, CCDC92, PLEKHF2, PXYLP1, ZNF596, SECISBP2, TEX2, ENY2,
CERK, LEAP2, PABPC1P7, CHIC1, ARPP21, ZMIZ2, AGPAT3, PTPRG, TMOD2, ZMAT3, CTD-2583A14.11, H2BC20P, DYNLL2, CYB5R4, CYP4V2, PEDS1-UBE2V1, KIAA1671, MT-CO3, RORC, FBXO48, RAG1, GNL1, ATP2A3, TNRC6A, FKTN

Down-regulated or lower (250):
ABHD5 ABLIM1 AC110615.1 ACAT2 ACLY ACO1 ACTB ADAR ADCYAP1 AEBP2 AFF3 AHNAK AMOTL1 ANP32E ARID5B ASF1A ATAD2 ATP9A B4GALT5 BAG2 BCAT1 BCLAF1 BEND4 BRD4 BZW1
C18orf54 C1GALT1 C21orf91 CACYBP CALR CAPZA1 CARNMT1 CASP2 CBX3 CCDC59 CCNB2 CCT3 CCT4 CCT5 CCT6A CCT8 CD40LG CD84 CDC50A CDC6 CDK1 CHD3 CHEK1 CHI3L2 CKS1B
COPS4 CRYZ CWC27 DCAF12 DCP2 DEK DKC1 DNAJA1 EFEMP1 EIF1AX EIF2S3 EIF4G2 ELOVL5 ERAP2 ERI1 ETNK1 ETV5 EVI2B FAF2 FDFT1 FDPS FEN1 FKBP4 FKBP5 FNBP1L
FTSJ3 FUBP1 FXR1 G3BP1 GAS7 GFPT1 GFRA1 GIMAP4 GIMAP5 GIMAP6 GIMAP7 GLRX GLUL GNG2 GOLGA8N GOLT1B GPR180 H2AZ1 HACD2 HDGF HMGB1 HMGB2 HMGB3 HMGCS1 HMMR
HNRNPA1 HNRNPA2B1 HNRNPA3 HNRNPH3 HSP90AB1 HSPA4 HSPA4L HSPA9 HSPD1 HSPH1 IARS1 IDI1 IFI16 IGLL1 IKZF5 ILDR2 INSIG1 IQGAP2 ITGB1 KCTD12 KIF20B KIF5B KLHL11 KLHL8 LARS1
LBR LCP2 LDHA LDHB LHFPL2 LMAN1 MAGEA4 MAN1A1 MAP4K5 MCM10 MCM2 MCM3 MCM6 MED21 METTL5 MINDY2 MMADHC MSMO1 MTHFD2 MYB NASP NCAPG NCAPH NDC1 NEMP1
NPM1 NRDC NUSAP1 P2RY8 PALM2AKAP2 PARP1 PAWR PCNA PCNP PDCD4 PDLIM1 PDZD8 PECAM1 PGAM1 PGRMC1 PIK3CA PLEKHA8 POLA1 POU2F1 PPIL1 PPM1E PPM1H PRDX3 PREPL PSAT1
PSMD10 PTBP3 PTTG1 RAD21 RAD51AP1 RALGPS2 RANBP9 RASGRP1 RASSF5 RBBP8 RCC2 RORB RPS3A S1PR1 S1PR3 SAMSN1 SCAMP1 SEH1L SELENOI SELL SEPTIN2 SERINC5 SERPINB8 SESTD1 SINHCAF
SLA SLC25A5 SLC38A1 SLC38A2 SLMAP SMC1A SMC2 SMC3 SMIM24 SMS SNRNP48 SPIN1 SPTBN1 SRSF7 STAMBPL1 STAT5A STK26 STMN1 SUPT16H TACC1 TAP2 TASOR TCP1 TDRD9 TFDP1
TFRC TIFA TMBIM6 TMEM123 TMEM97 TOP2A TOX TSPAN7 TTC28 TTC33 TUBA1B TYMS UCK2 UFC1 UMAD1 USP44 VAMP7 VIM VMA21 WAPL WDR82 XPR1 XRCC5 ZNF664 ZNF770

Set: Short Isoform Engaging Complexes GSE100266 3
Study: GSE100266
